# Clorgiline

Organism: Homo sapiens
Source: Harmonizome dataset DeepCoverMOA Drug Mechanisms of Action
Set type: drug perturbation
Association: gene-small molecule associations by differential expression of gene following small molecule perturbation
Measurement: protein expression by mass spectrometry

High expression (99):
SNTB1 MTNAP1 DEPDC1 PRELID3B PITX2 KIF18B TANK ARHGEF39 RPL23 CCNA1 LYST SEMA6B SYTL3 AKIRIN2 CDC25B CMC1 BCORL1 BMP4 TSR2 RABEP2 HSF2 TMEM41A RFLNB BCL9 RAD23A
NDRG2 SOX4 SLC25A39 TFAP2E MARCKS CASKIN1 KITLG ZC3HAV1 UHMK1 PIK3C2B HDAC7 TIMM8B SP2 INPP4B SKP2 JAK2 SDC1 KIF1B HSPH1 ZNF581 BNIP2 ITPRIP DTX3L MKS1 PALM3
RNF220 CARD8 PPP3R1 MAP3K20 PCLAF TLE2 TYW2 SBNO2 HELB PIK3CD SLC1A3 NAA40 CCDC138 INPP5J ABCC3 ANKRD26 UBE2H TNIP2 PSRC1 TTK CCDC117 DNAL1 MBP SPOP KIF18A
XPA CNOT8 ZWINT GMNN RASSF3 EIF1AY ALG13 CHRNA5 METTL6 TNS3 MAGEA6 PHC1 MALSU1 ZNF385A MARCKSL1 LRRC45 TMEM237 PER1 DTX2 CAMK2B DUOX1 ELFN1 BLOC1S1 KLK7

Low expression (98):
- TRIM29 (tripartite motif containing 29)
- KMT2B (lysine methyltransferase 2B)
- PLEKHG1 (pleckstrin homology and RhoGEF domain containing G1)
- TTLL4 (tubulin tyrosine ligase like 4)
- SNED1 (sushi, nidogen and EGF like domains 1)
- CEP152 (centrosomal protein 152)
- MARCHF7 (membrane associated ring-CH-type finger 7)
- SAXO6 (stabilizer of axonemal microtubules 6)
- DENND4A (DENN domain containing 4A)
- PLEKHH2 (pleckstrin homology, MyTH4 and FERM domain containing H2)
- MRPS18C (mitochondrial ribosomal protein S18C)
- CES3 (carboxylesterase 3)
- COL7A1 (collagen type VII alpha 1 chain)
- CREG1 (cellular repressor of E1A stimulated genes 1)
- TMEM179B (transmembrane protein 179B)
- VTA1 (vesicle trafficking 1)
- POLR1D (RNA polymerase I and III subunit D)
- NCKAP5L (NCK associated protein 5 like)
- PUSL1 (pseudouridine synthase like 1)
- YIF1B (Yip1 interacting factor homolog B, membrane trafficking protein)
- FEN1 (flap structure-specific endonuclease 1)
- DNAH12 (dynein axonemal heavy chain 12)
- TNFRSF10D (TNF receptor superfamily member 10d)
- TMCO6 (transmembrane and coiled-coil domains 6)
- BSG (basigin (Ok blood group))
- ABCD1 (ATP binding cassette subfamily D member 1)
- PAH (phenylalanine hydroxylase)
- HMGB2 (high mobility group box 2)
- SLC9A6 (solute carrier family 9 member A6)
- SUPT3H (SPT3 homolog, SAGA and STAGA complex component)
- NMRK1 (nicotinamide riboside kinase 1)
- CTDNEP1 (CTD nuclear envelope phosphatase 1)
- FBXL15 (F-box and leucine rich repeat protein 15)
- FKBP1A (FKBP prolyl isomerase 1A)
- ANKRD54 (ankyrin repeat domain 54)
- BCLAF3 (BCLAF1 and THRAP3 family member 3)
- PXMP2 (peroxisomal membrane protein 2)
- SLC43A2 (solute carrier family 43 member 2)
- PLSCR1 (phospholipid scramblase 1)
- TOR4A (torsin family 4 member A)
- COX6C (cytochrome c oxidase subunit 6C)
- TMEM14C (transmembrane protein 14C)
- SP4 (Sp4 transcription factor)
- NLRC3 (NLR family CARD domain containing 3)
- TSPAN4 (tetraspanin 4)
- MT2A (metallothionein 2A)
- RPL30 (ribosomal protein L30)
- GNAI2 (G protein subunit alpha i2)
- ERCC8 (ERCC excision repair 8, CSA ubiquitin ligase complex subunit)
- ACTR1B (actin related protein 1B)
- STING1 (stimulator of interferon response cGAMP interactor 1)
- CHST12 (carbohydrate sulfotransferase 12)
- MYH10 (myosin heavy chain 10)
- RHOC (ras homolog family member C)
- HLA-B (major histocompatibility complex, class I, B)
- DYSF (dysferlin)
- WIPI1 (WD repeat domain, phosphoinositide interacting 1)
- TMEM260 (transmembrane protein 260)
- KDELR2 (KDEL endoplasmic reticulum protein retention receptor 2)
- WDR19 (WD repeat domain 19)
- IP6K2 (inositol hexakisphosphate kinase 2)
- KLC1 (kinesin light chain 1)
- FICD (FIC domain protein adenylyltransferase)
- GNAZ (G protein subunit alpha z)
- SLC6A8 (solute carrier family 6 member 8)
- LRRFIP1 (LRR binding FLII interacting protein 1)
- JUN (Jun proto-oncogene, AP-1 transcription factor subunit)
- CRAT (carnitine O-acetyltransferase)
- HAGH (hydroxyacylglutathione hydrolase)
- MRAS (muscle RAS oncogene homolog)
- RPL11 (ribosomal protein L11)
- PACC1 (proton activated chloride channel 1)
- TSPYL2 (TSPY like 2)
- SLC49A4 (solute carrier family 49 member 4)
- KARS1 (lysyl-tRNA synthetase 1)
- ARRDC1 (arrestin domain containing 1)
- LIN7A (lin-7 cell polarity scaffold A)
- ALDH1A1 (aldehyde dehydrogenase 1 family member A1)
- CTHRC1 (collagen triple helix repeat containing 1)
- COL5A1 (collagen type V alpha 1 chain)
- OGFOD3 (2-oxoglutarate and iron dependent oxygenase domain containing 3)
- TMEM222 (transmembrane protein 222)
- ARL6IP6 (ARF like GTPase 6 interacting protein 6)
- ITGA1 (integrin subunit alpha 1)
- KYAT1 (kynurenine aminotransferase 1)
- COX19 (cytochrome c oxidase assembly factor COX19)
- MYOF (myoferlin)
- ALDH1A3 (aldehyde dehydrogenase 1 family member A3)
- MAP3K11 (mitogen-activated protein kinase kinase kinase 11)
- SNRPA (small nuclear ribonucleoprotein polypeptide A)
- ACOT7 (acyl-CoA thioesterase 7)
- CAPZA1 (capping actin protein of muscle Z-line subunit alpha 1)
- BRCC3 (BRCA1/BRCA2-containing complex subunit 3)
- MET (MET proto-oncogene, receptor tyrosine kinase)
- CNIH4 (cornichon family member 4)
- G6PD (glucose-6-phosphate dehydrogenase)
- CBR1 (carbonyl reductase 1)
- DNM1L (dynamin 1L)

Link: https://pubchem.ncbi.nlm.nih.gov/compound/4380
